CPC016 HT29 6H-kenpaullone-10.0
Homo sapiens, Enrichr library LINCS L1000 Chem Pert

Set type: genes differentially expressed after treatment with a drug or compound
Resource: https://clue.io/

Up-regulated or higher (12):
AKAP13, CAMK2B, CENPN, DDIT4, GDI2, HIF1A, HTR3A, MTCL1, NFIB, SH3BP5, TRIB1, TSR3

Down-regulated or lower (19):
- ADAMTS7 (ADAM metallopeptidase with thrombospondin type 1 motif 7)
- ADK (adenosine kinase)
- CALCRL (calcitonin receptor like receptor)
- CCDC33 (coiled-coil domain containing 33)
- CD80 (CD80 molecule)
- CDT1 (chromatin licensing and DNA replication factor 1)
- COPS8 (COP9 signalosome subunit 8)
- CRYZ (crystallin zeta)
- CTTN (cortactin)
- DHRS2 (dehydrogenase/reductase 2)
- DNAJC4 (DnaJ heat shock protein family (Hsp40) member C4)
- DPYD (dihydropyrimidine dehydrogenase)
- EBP (EBP cholestenol delta-isomerase)
- HOXB8 (homeobox B8)
- PRB1 (proline rich protein BstNI subfamily 1)
- RAP1GAP (RAP1 GTPase activating protein)
- SKIC2 (SKI2 subunit of superkiller complex)
- TBC1D9 (TBC1 domain family member 9)
- TP53BP1 (tumor protein p53 binding protein 1)
